# CPC019 PC3 24H-BRD-K58288048-10.0

Organism: Homo sapiens
Source: Enrichr library LINCS L1000 Chem Pert
Set type: genes differentially expressed after treatment with a drug or compound
Resource: https://clue.io/

Up-regulated or higher (49):
APOE, ETV2, IGFBP1, OR2B2, ATP1A1, CCDC144A, ESR1, CMAS, NR2F6, CRY2, ADARB1, ATP2B1, PTK2B, VWA7, ATF1, ST3GAL6, CLDN7, UNC93B1, ADH5, AKR1C2, MEIS3P1, CYP2W1, GLUL, CD40, CDHR1,
DTL, UBQLN2, FOXC2, PSIP1, PMPCA, CEP72, MAP2K2, DNMT3L, PKP3, ITGB3, KIF18B, HNRNPH3, CEBPD, ATP6V0A2, DPT, SNCA, CALU, SMC1A, ARHGAP19, NOS3, JPT2, SNHG20, CTSB, ARHGAP22

Down-regulated or lower (79):
ABCA8, ACTB, ADAM12, ADAM3A, ADAM5, ADGRE3, ALAD, AMD1, AMH, ARL1, ASB1, ATP6V1D, ATP8B4, AURKA, BCL2L1, BCL6, BMP1, C2CD2, C8A, CASP10, CD47, CD86, CENPA, CES3, CHD9,
CHI3L1, CLSTN1, CNIH1, CNOT4, CTTN, DAXX, DDOST, DDX5, DEGS1, DSCC1, DUSP3, EED, EIF4A1, EIF4EBP1, EPHB2, ESRRA, FBN1, FGF2, FGFR2, FLJ11292, FLNB, FOLH1, GABPB1, GABRG2, GAD1,
GFI1B, GRAMD4, GRK3, GUCY1A2, HAUS7, HIF1AN, HPGDS, IKBKB, JMJD6, KEAP1, KYAT3, MYL9, NALF2, PAFAH1B3, PARP1, PLEKHH3, PRKACA, SACK1E, SHLD2, SRC, STAT5B, TADA3, TFDP1, TIMM17B, TMEM242,
TSPAN4, UBE3B, ZC2HC1C, ZMYM2
